Gene list: Chloroform-60 mg/kg in Water-Rat-Liver-0.25d
Species: Rattus norvegicus
Database: Enrichr library DrugMatrix
Set type: genes differentially expressed in rat or human cells and tissues after a compound
Resource: https://ntp.niehs.nih.gov/drugmatrix/

Up-regulated or higher (311):
Aadac, Abcb6, Abhd8, Acaa2, Acadm, Acads, Acadvl, Acox1, Acsl4, Acsm2, Adh1c, Adora3, Adra1b, Adra2b, Ahcy, Akr1c14, Akr7a3, Aldh3a2, Amacr, Ankrd13c, Aox1, Apoa2, Apoa5, Apoe, Araf,
Arap1, Arf5, Asgr1, Asic3, Aspg, Asxl1, Tat, Atp5mc3, Atp5mf, Atp5pb, B3gnt7, Baat, Babam2, Bag3, Banf1, Bcap31, Bet1, Bola1, C17h6orf62-ps1, C18h18orf32, C1galt1c1, Calm2, Capn15, Cbs, Cdc50a,
Cdv3l1, Ceacam1, Cert1, CES5, Cfi, Chrac1, Chst10, Clk4, Cltc, Cmbl, Cmpk1, Commd6, Copa, Cox14, Cox5a, Cox7b, Cp, Cpt1a, Ctdsp1, Cycs, Cyp1b1, Cyp3a18, Cyp3a23-3a1, Cyp7a1, Dapk1,
Dcxr, Decr1, Depp1, Dhrs1, Dmac1, Dnaja2, Uox, Dpyd, Dpys, Dusp2, Dusp7, Ehhadh, Eif4a1, Eif5, Enpep, Ephx2, Erlin1, F5, Faap24, Fabp1, Fads1, Fbxw5, Fgf9, Fmo5, Ftcd,
Furin, G0s2, G6pc1, Gars1, Gclc, Gclm, Ghdc, Glod5, Glul, Glyatl2, Gnpnat1, Gpat4, Gpbp1, Gripap1, Grn, Grpel1, Gsta2, Gstm1, Gsta3, Gstp1, Gstt1, Gstt3, Hadh, Hadhb, Herpud1, Hexa,
Hmga2, Hmgcr, Hnrnpm, Hp, Hprt1, Hrg, Hsd17b2, Hsd17b6, HSD3B, Hspa8, Hspb8, Hspe1, Ibsp, Inhbe, Insig2, Ip6k1, Isca2, Katnbl1, Kcna2, Pnp, Kmt2b, Lactb2, Lamp1, Ldha, Ldhal1,
LOC120102456, Lsm5, Macroh2a1, Mag, Map2k5, Mat1a, Mcrip2, Mdh2, Med21, Mfsd2a, Mgat3, Mif, Mrpl15, Mrpl18, Mrpl28, Mrpl9, Mrps23, Mrps33, Mrps5, Msmo1, Mst1, Nae1, Naxd, Ndufa3, Ndufa5,
Nedd8, Nlgn2, Nme2, Npc2, Nptxr, Nqo1, Nr1h4, Nudt7, Nupr1, Oas1k, Orm1, Ostf1, P2rx2, Pabir1, Pah, Papss1, Pbld1, Pcca, Pcmtd2, Pcsk7, Pecr, Perp, Pgk1, Pgrmc1, Phb2,
Pitpnb, Pkdcc, Pklr, Pld2, Plrg1, Pold4, Polg2, Pop5, Popdc2, Ppcs, Ppif, Ppm1f, Ppp1cb, Ppp1r3c, Ppp4r3a, Psma5, Psma6, Psmb7, Psmd2, Psmd5, Psme1, Ptpa, Rab11a, Rab5if, Rbis,
Rbm8a, Rbp1, Retreg1, Retsat, Rfk, RGD1561181, RGD1564906, Rnase4, Rpl10a, Rpl23, Rpl6, Rps19, Rps6, Rrp7a, Rtcb, Sar1b, Sars1, Scarb1, Scn4a, Sdhd, Sds, Sec11a, Sec23b, Sec31a, Selenbp1,
Selenof, Selenop, Sephs2, Serpina10, Serpina11, Serpina3c, Serpina3m, Serpini2, Sert1, Shmt2, Slc22a18, Slc27a2, Slc31a2, Slco2b1, Slpi, Smad5, Smim7, Spp2, Srm, Stat2, Sub1, Sult1a1, SULT1C1, Sult1e1, Sult2a1,
Tacr1, Tbca, Tbce, Tcp1, Tent2, Tfam, Timm10, Tm4sf4, Tm9sf2, Tmed2, Tmed7, Tmem141, Tmem14c, Tmem223, Tmem256, Tmem41a, Tmt1a, Tsku, Ttn, Txn1, Ube2b, Ugdh, Ugp2, UGT1A6, Ugt2b15,
Uqcrc2, Uso1, Usp18, Vdac2, Vmp1, Vps51, Xylb, Yrdc, Zfp260, Zfp354a

Down-regulated or lower (289):
Agt, Cdc42, Bach1, Srrm2, Akr1a1, Pgam1, Tmbim6, Mrfap1, Nrep, Mpc1, Acadl, Pgap6, Mgat4b, Stard10, Nit2, RGD1565889, Fgb, Sparc, Slc66a2, Gspt1, Prph, Anapc11, Amfr, Apoc1, Slc25a20,
Akap4, Cyp2c22, Tmem176a, Sdc2, Rab29, Scp2, Pfkfb1, RT1-Da, Serpina3n, Cops9, Proc, Rps10, Pmvk, Ammecr1l, Cxxc5, Cela1, Hmgn1, Mgmt, Mvk, Cavin3, Haao, Serpind1, Swi5, Mgst1, Rpl32,
Acly, Slc25a30, Idi1, Commd5, Prodh1, Uqcc2, Pck1, Mrpl16, Psme2, Acox2, Rpl39, Mpnd, Osgin1, S100b, Bsg, Gdi2, Rcbtb2, Serf2, Samm50, Pemt, C3, Acsl1, Yipf1, Carhsp1, Stmn1,
Wfdc2, Abcb11, C9, Rnf10, Avpr1a, Prodh2, Msrb1, Hal, Id3, Fdft1, Txndc12, Ssr2, Gch1, Erp29, Fetub, Farsb, Serp1, Rps15, Tmem50a, Cdh1, Mrpl43, Psmb4, Fmo3, Cxcl1, Lhpp,
Vtn, Hhex, Zfand6, Mrps11, Wbp1l, Optn, Sod1, Stac3, Eif2s1, Dgat2, Ufsp2, Fabp7, Gckr, Rpl35a, Rbbp7, Adss2, Fkbp11, C4bpa, RGD1309362, Itih3, Adi1, Mtch2, Ethe1, Nit1, Atp5mc1,
Ndufs2, Osbpl9, Eif2s2, Ndufb7, Pdia3, Fth1, Ei24, Ccl6, St3gal6, Marchf6, Rpl10, Cyp2c11, Nudt4, Mtarc1, Sdf2l1, Eci3, Fmo1, Urah, Pon1, Dpagt1, Stap2, Acat1, Timm8a1, Bnip3l, Tmed9,
Sdhb, Slc10a1, Serping1, Rnf19a, Adtrp, Pxmp2, Plg, Atp6v0b, Lrp1, Nme3, Prkd3, Tpt1, Mrps35, Tubb4b, Lipc, Acta2, Ssr3, Ttc13, Adhfe1, Aldh6a1, Ddc, Eef1g, Itih4, Cyp2e1, Prelid1,
Echdc1, Slc19a2, Cept1, Cyp1a2, Etfb, Arg1, Cd74, Cyp51, Bckdhb, Reln, Cth, Atp5f1a, Mrps14, Nipsnap1, Ephx1, Srd5a1, Tnfrsf9, Tspan31, Arcn1, Rps3a, Gchfr, Rarres2, Cpb2, Atp5po, Ypel3,
Fah, Cisd1, Ube2z, Peli1, Fuca1, Rps11, Copz1, Cpq, Lcat, Alad, Upb1, Fbxo9, LOC685548, Trap1, A2m, Ivd, Cideb, Pc, C1s, Park7, Ces1c, Atp6v1c1, Acp3, Hao2, LOC679725,
Prdx1, Fads2, Enpp2, Lrpprc, Adora1, Cdo1, Ndufb11, Tnfsf12, Atp5f1c, Rpl29, C4bpb, Cyp4f6, Icam1, Zfp36l1, Pnrc1, Rdh11, Parp16, Ang, Anapc5, Pttg1ip, Pts, Grhpr, Alb, Plpp3, Gamt,
Manf, Cstb, Apoa1, Fbp1, Fasn, Gnmt, Pigr, Use1, RGD1565157, Cyp2a2, Vegfa, Kynu, Ca3, Echs1, Slc39a4, Tmem53, Tst, Otc, Gc, Lamp2, Sigmar1, Tmem205, Cd302, Psmg1, Dlc1,
Hspb3, Lypla1, Dnajc3, Hbs1l, Gk, Atp5f1d, Plbd2, Ppp1ca, Gbe1, Hacl1, Gjb1, Comt, Psmb3, Bcas2
